CPC006 PL21 6H-gant 58-10.0
Homo sapiens, Enrichr library LINCS L1000 Chem Pert

Set type: genes differentially expressed after treatment with a drug or compound
Resource: https://clue.io/

Up-regulated or higher (104):
- COL1A2 (collagen type I alpha 2 chain)
- ABHD2 (abhydrolase domain containing 2, acylglycerol lipase)
- MPP3 (MAGUK p55 scaffold protein 3)
- ERC2-IT1 (ERC2 intronic transcript 1)
- WASHC3 (WASH complex subunit 3)
- CDC14B (cell division cycle 14B)
- OR10J1 (olfactory receptor family 10 subfamily J member 1)
- HFE (homeostatic iron regulator)
- ARHGEF17 (Rho guanine nucleotide exchange factor 17)
- ELK4 (ETS transcription factor ELK4)
- QTGAL (queuosine-tRNA galactosyltransferase)
- ANKRA2 (ankyrin repeat family A member 2)
- ANKRD12 (ankyrin repeat domain 12)
- CLEC1B (C-type lectin domain family 1 member B)
- DLEC1 (DLEC1 cilia and flagella associated protein)
- MARS1 (methionyl-tRNA synthetase 1)
- CRX (cone-rod homeobox)
- FOXM1 (forkhead box M1)
- NUDT7 (nudix hydrolase 7)
- HMOX1 (heme oxygenase 1)
- HLA-DRA (major histocompatibility complex, class II, DR alpha)
- COPS7B (COP9 signalosome subunit 7B)
- ACOX1 (acyl-CoA oxidase 1)
- EXOSC4 (exosome component 4)
- DMWD (DM1 locus, WD repeat containing)
- TMEM230 (transmembrane protein 230)
- ARL4C (ARF like GTPase 4C)
- HUS1 (HUS1 checkpoint clamp component)
- ADARB1 (adenosine deaminase RNA specific B1)
- TCP11L1 (t-complex 11 like 1)
- AOX1 (aldehyde oxidase 1)
- COLGALT2 (collagen beta(1-O)galactosyltransferase 2)
- ITPKA (inositol-trisphosphate 3-kinase A)
- PRPF18 (pre-mRNA processing factor 18)
- INTS9 (integrator complex subunit 9)
- ENPP1 (ectonucleotide pyrophosphatase/phosphodiesterase 1)
- BAHCC1 (BAH domain and coiled-coil containing 1)
- LHX2 (LIM homeobox 2)
- ATOSB (atos homolog B)
- NPRL3 (NPR3 like, GATOR1 complex subunit)
- AQP1 (aquaporin 1 (Colton blood group))
- NR3C1 (nuclear receptor subfamily 3 group C member 1)
- ALDH9A1 (aldehyde dehydrogenase 9 family member A1)
- COPS8 (COP9 signalosome subunit 8)
- NR0B1 (nuclear receptor subfamily 0 group B member 1)
- KLHL26 (kelch like family member 26)
- CMAS (cytidine monophosphate N-acetylneuraminic acid synthetase)
- HTR5A (5-hydroxytryptamine receptor 5A)
- BRD3OS (BRD3 opposite strand)
- ATP1B1 (ATPase Na+/K+ transporting subunit beta 1)
- COX7C (cytochrome c oxidase subunit 7C)
- DYNC1LI2 (dynein cytoplasmic 1 light intermediate chain 2)
- HNF4A (hepatocyte nuclear factor 4 alpha)
- PRAMEF11 (PRAME family member 11)
- NCR3 (natural cytotoxicity triggering receptor 3)
- TBC1D1 (TBC1 domain family member 1)
- BMAL1 (basic helix-loop-helix ARNT like 1)
- SHTN1 (shootin 1)
- MYO10 (myosin X)
- HUNK (hormonally up-regulated Neu-associated kinase)
- CD81 (CD81 molecule)
- DSP (desmoplakin)
- ARHGEF18 (Rho/Rac guanine nucleotide exchange factor 18)
- NR0B2 (nuclear receptor subfamily 0 group B member 2)
- CCZ1 (CCZ1 vacuolar protein trafficking and biogenesis associated)
- NOL3 (nucleolar protein 3)
- JMJD7 (jumonji domain containing 7)
- ITGB3 (integrin subunit beta 3)
- SYNRG (synergin gamma)
- NCR1 (natural cytotoxicity triggering receptor 1)
- CLBA1 (clathrin binding box of aftiphilin containing 1)
- MAP2K2 (mitogen-activated protein kinase kinase 2)
- C2CD2L (C2CD2 like)
- MEIS3P1 (Meis homeobox 3 pseudogene 1)
- CDKL3 (cyclin dependent kinase like 3)
- CLCNKB (chloride voltage-gated channel Kb)
- CHRNG (cholinergic receptor nicotinic gamma subunit)
- CNOT7 (CCR4-NOT transcription complex subunit 7)
- IFNA2 (interferon alpha 2)
- NSUN6 (NOP2/Sun RNA methyltransferase 6)
- EP300 (EP300 lysine acetyltransferase)
- KCNQ1 (potassium voltage-gated channel subfamily Q member 1)
- TAF1A (TATA-box binding protein associated factor, RNA polymerase I subunit A)
- GCLC (glutamate-cysteine ligase catalytic subunit)
- CYP51A1 (cytochrome P450 family 51 subfamily A member 1)
- APMAP (adipocyte plasma membrane associated protein)
- C6orf62 (chromosome 6 open reading frame 62)
- NRG1 (neuregulin 1)
- PLEKHH3 (pleckstrin homology, MyTH4 and FERM domain containing H3)
- ATP6V0A1 (ATPase H+ transporting V0 subunit a1)
- EHMT2 (euchromatic histone lysine methyltransferase 2)
- RASGRF1 (Ras protein specific guanine nucleotide releasing factor 1)
- NBR1 (NBR1 autophagy cargo receptor)
- SOS2 (SOS Ras/Rho guanine nucleotide exchange factor 2)
- ACLY (ATP citrate lyase)
- FKBP1A (FKBP prolyl isomerase 1A)
- RAD50 (RAD50 double strand break repair protein)
- ALDOA (aldolase, fructose-bisphosphate A)
- POLR2I (RNA polymerase II subunit I)
- RALBP1 (ralA binding protein 1)
- PEA15 (proliferation and apoptosis adaptor protein 15)
- FBXO9 (F-box protein 9)
- MTMR7 (myotubularin related protein 7)
- CLN3 (CLN3 lysosomal/endosomal transmembrane protein, battenin)

Down-regulated or lower (54):
ACO2 ADCY2 ADGRE5 ADO AKR1B1 ANGPT2 AP3S2 APOC4 APOD ARFRP1 ARHGAP28 ASGR2 ASH1L ATP11B ATXN7L1 BCAN BCL7A BRCA2 C2 CASP6 CD24 CD68 CDK1 CLN8 CNOT6
CNPY3 COMT CRHR2 CRIPT CRYZL1 CSNK1D CTTN CYP1A1 DEPDC5 DOCK9 DOT1L EAF2 ENOPH1 ETV1 FGA H4C4 ITGB5 KIF20A LDHC NUBP2 PSMA7 RAB27A RNPS1 RXYLT1 STAT5B
TSR3 URI1 XBP1 ZPBP
